Gene list: BRD-K66538826_amuvatinib_HA1E_24_h_3.33_um
Species: Homo sapiens
Database: Harmonizome dataset LINCS L1000 CMAP Signatures of Differentially Expressed Genes for Small Molecules
Set type: small molecule perturbation
Association: gene-small molecule associations by differential expression of gene following small molecule perturbation
Measurement: gene expression by L1000 assay

Increased expression (33):
1060P11.3, BHLHE41, CCNA1, CCND1, CD55, CD9, DLK1, FABP5, FOS, GLRX, HK2, HMGA2, HMOX1, HSPA1A, HSPH1, ID1, ID3, IL1R2, MAN1A1, MUC16, NID2, NPTX2, PRSS2, PTP4A1, QPCT,
SEL1L3, SLC2A3, SPRY4, STC2, SYNE3, TFPI2, TGFBR2, ZNF185

Decreased expression (73):
- SCUBE2 (signal peptide, CUB domain and EGF like domain containing 2)
- CHI3L1 (chitinase 3 like 1)
- CCR7 (C-C motif chemokine receptor 7)
- CCL19 (C-C motif chemokine ligand 19)
- ACSL3 (acyl-CoA synthetase long chain family member 3)
- C1R (complement C1r)
- GBP1 (guanylate binding protein 1)
- DPT (dermatopontin)
- DCN (decorin)
- CBR3 (carbonyl reductase 3)
- CCL2 (C-C motif chemokine ligand 2)
- CLEC2B (C-type lectin domain family 2 member B)
- SMAD3 (SMAD family member 3)
- C1S (complement C1s)
- PTGER4 (prostaglandin E receptor 4)
- NIBAN1 (niban apoptosis regulator 1)
- LTB (lymphotoxin beta)
- ABCA8 (ATP binding cassette subfamily A member 8)
- SOBP (sine oculis binding protein homolog)
- MTUS1 (microtubule associated scaffold protein 1)
- DPYSL3 (dihydropyrimidinase like 3)
- FZD7 (frizzled class receptor 7)
- RNASE1 (ribonuclease A family member 1, pancreatic)
- SCGB2A2 (secretoglobin family 2A member 2)
- PLN (phospholamban)
- LEF1 (lymphoid enhancer binding factor 1)
- ADH1B (alcohol dehydrogenase 1B (class I), beta polypeptide)
- IL7R (interleukin 7 receptor)
- ATF3 (activating transcription factor 3)
- PDIA3 (protein disulfide isomerase family A member 3)
- CXCL13 (C-X-C motif chemokine ligand 13)
- PCK1 (phosphoenolpyruvate carboxykinase 1)
- GADD45B (growth arrest and DNA damage inducible beta)
- TGFBR3 (transforming growth factor beta receptor 3)
- CYP1B1 (cytochrome P450 family 1 subfamily B member 1)
- DSTN (destrin, actin depolymerizing factor)
- CNN1 (calponin 1)
- LCK (LCK proto-oncogene, Src family tyrosine kinase)
- TDO2 (tryptophan 2,3-dioxygenase)
- SULF1 (sulfatase 1)
- MATN2 (matrilin 2)
- BTG1 (BTG anti-proliferation factor 1)
- AKR1B10 (aldo-keto reductase family 1 member B10)
- ACKR3 (atypical chemokine receptor 3)
- USP18 (ubiquitin specific peptidase 18)
- EFEMP1 (EGF-like fibulin extracellular matrix protein 1)
- CFI (complement factor I)
- HMGCS1 (3-hydroxy-3-methylglutaryl-CoA synthase 1)
- A2M (alpha-2-macroglobulin)
- SERPINF1 (serpin family F member 1)
- HSD17B6 (hydroxysteroid 17-beta dehydrogenase 6)
- ACTG2 (actin gamma 2, smooth muscle)
- FBXO7 (F-box protein 7)
- MGP (matrix Gla protein)
- ALDH1A3 (aldehyde dehydrogenase 1 family member A3)
- SORBS1 (sorbin and SH3 domain containing 1)
- P4HB (prolyl 4-hydroxylase subunit beta)
- CLU (clusterin)
- CPE (carboxypeptidase E)
- CALD1 (caldesmon 1)
- MX2 (MX dynamin like GTPase 2)
- MEIS2 (Meis homeobox 2)
- CXCL11 (C-X-C motif chemokine ligand 11)
- VCAM1 (vascular cell adhesion molecule 1)
- ATP1B1 (ATPase Na+/K+ transporting subunit beta 1)
- NUPR1 (nuclear protein 1, transcriptional regulator)
- PLA2G2A (phospholipase A2 group IIA)
- NTS (neurotensin)
- CYTH1 (cytohesin 1)
- PIK3R4 (phosphoinositide-3-kinase regulatory subunit 4)
- MYH11 (myosin heavy chain 11)
- CFB (complement factor B)
- GPNMB (glycoprotein nmb)
